# HHLA1 KD human GSE42430 sample 1667

Organism: Homo sapiens
Source: Enrichr library Gene Perturbations from GEO
Set type: genes differentially expressed after knockdown, knockout, mutation or overexpression of the named gene
Resource: http://www.ncbi.nlm.nih.gov/geo/

Up-regulated or higher (313):
GAPDH, SHC1, MYL6, CCND1, UCHL1, RRP7BP, WARS1, HERC5, RPS28, ARID3A, SMS, TMEM184B, ZFAND5, ACTA2, RPS19, C12orf57, TPM2, GDF15, PHLDA1, ALPL, HTRA1, CCN1, TAGLN, SCARB2, TMSB4X,
RAI14, RNA18S5, ROCK2, FOXD1, AXL, NES, FERMT2, AKR1D1, PCLAF, AK3, KIF1A, LASP1, SEMA6A, GABARAPL1, TXNIP, TM7SF3, CYB5R3, SEC16A, PTPRG, NQO1, PALLD, PFDN5, UPP1, CDH2, RAB7A,
JADE2, S100A10, PAM, H2BC12, GHITM, CNOT11, P4HB, BSCL2, INA, RBPMS2, TUG1, SEC61A1, ALDH7A1, MFGE8, CAPNS1, PDE4C, TXLNA, CAVIN3, PPP2R1A, LRRC74BNL, ZFYVE21, CTDSPL, PDCD7, PDLIM1, YPEL5,
LEFTY1, UBA52, GJC1, GAL, ATP6AP1, PLAU, SQSTM1, DPYSL4, MKRN1, IGF2R, LILRB3, WBP2, OCIAD2, CAP1, FAM50A, BTG1, SH3BP4, TUBB3, PSAT1, FBN2, RPS27, ACTG2, CKB, NCOA4, CALD1,
SIPA1L2, TNFRSF12A, RHOU, SLC25A4, TRIM8, PRNP, MYH9, NAV2, CNIH4, ACTN1, LOC729603, GFPT2, CHSY1, FRAS1, NT5C2, ENO1, TAGLN2, SHMT2, SLC2A1, DPYSL3, CLDN11, AFP, UBC, RPLP1, LGALS1,
ZIC3, PTTG1IP, SLC2A3, RAB5B, MYL12B, SPP1, TCAF1, VHRT, TMBIM6, GNB1, SHISA5, APOE, PLTP, YWHAH, PRAG1, IL18, RAMP2-AS1, LOC644936, LEFTY2, ALDH1A3, COL4A1, DBNDD1, PRODH, TMEFF2, ACTA1,
PMAIP1, SFTA1P, TNFRSF10B, CYP26A1, F2R, PLOD2, SLC7A5, CCR6, CCND2, AMY1C, EIF3D, AIDA, P3H2, CFAP95, ESYT2, ZNF876P, CMBL, VCL, RPLP2, DYNC1LI2, VANGL2, POTEF, MAPRE1, GPC4, JARID2,
FLNB, RACK1, TPT1, PEA15, KDM5B, SESN1, FAM177A1, WEE1, S100A11, CCNI, SERPINE1, TP53INP1, ANXA1, ORC6, JUND, VMP1, SHCBP1, DUSP14, OLFML3, FARSB, GJA1, GPX1, FKTN, ATP6V0E1, BTG2,
NECTIN3, TAX1BP3, PSAP, ACTC1, NINJ1, EDN1, BSDC1, LRATD2, VIM, PTPRF, ZNF486, FLNC, SLC75A1, PYGB, NBDY, TIMP1, RUSC1, CD81, S100A6, XPNPEP3, NPC2, ADM, BCL2L1, LAMA5, LITAF,
RPL39, COBL, EIF4A2, IGFBP5, WDR1, CAV1, COL1A2, TMEM160, VCAN, CAVIN1, ANXA5, ABCA1, TRIP6, COL5A2, RTN4, RPS27L, FTL, SLC16A10, ITIH5, UBP1, OST4, CTSV, CCN2, ZNF674, VGF,
ALKBH5, TUBB2A, TXNDC12, PHPT1, IGFBP2, ATP6V0A1, NME4, CASP3, ATP6V1E1, E2F7, ANXA2, TPM1, SOX3, BASP1, SSR4, ADAM19, EXTL3, LAMC1, GABPB2, PCNP, TP53I3, EZR, SPINT2, ITGB5, ZYX,
TRIML2, SLC16A12, ANXA2P2, FSCN1, MSH3, TKT, GLTP, LAMP1, LPP, PODXL, CSRP1, ZMAT3, RNA28S5, SLC7A5P2, YBX3, HMOX1, EMP3, HSPB1, NNAT, SLC3A2, CST3, PFN1, TRAM1, JUN, RPS29,
BAMBI, ZNF430, ITM2B, COQ10B, TNFRSF21, RN7SL1, SNHG32, MYL12A, TMSB10, CDKN1A, GSTP1, FSTL1, SFT2D1

Down-regulated or lower (287):
ACAT2, ACLY, ACP1, ACTG1, ADSL, AIMP2, ALDH9A1, ALDOC, ANP32B, APEX1, ARL2, ARPC3, ATIC, ATP5F1A, ATP5F1B, ATP5F1EP2, ATP5PB, ATP5PD, ATP5PF, ATP5PO, ATRAID, AURKB, BEX1, BTF3, C1QBP,
CAMKV, CARHSP1, CCNA2, CCNB2, CCT2, CCT8, CDC20, CDCA5, CDCA7, CGNL1, CKS1B, CKS2, CLIC1, CMAS, COX17, COX5A, COX5B, COX6C, COX7A2, COX7C, CXXC5, CYB5A, DARS1, DBI, DCTPP1,
DDX21, DHX15, DKC1, DLGAP5, DNMT1, DNMT3B, DPPA4, EBNA1BP2, EBP, EBPL, EEF1A1, EEF1B2, EEF1G, EIF3E, EIF3M, EIF4B, ENY2, EPCAM, ERH, FASN, FBL, FDFT1, GINS2, GLRX5, H2AZ1,
H3-3A, H4C3, HMGB3, HMGCR, HMGCS1, HMGN1, HMGN2, HNRNPA0, HNRNPA1P10, HNRNPA1P33, HNRNPAB, HNRNPD, HNRNPK, HNRNPL, HNRNPM, HSBP1, HSD17B4, HSP90AA1, HSP90AB1, HSP90B1, HSPA8, HSPA9, HSPD1, HSPE1, IDH1,
IFITM2, IFITM3, ILF2, IMPDH2, KHDRBS1, KIF20A, L1TD1, LCMT1, LDB2, LDHB, LIN28A, LSM3, LSM4, LSM7, MARCKS, MAT2A, MCM3, MCM4, MCM5, MCM6, MCM7, MDH1, MDH2, MLLT11, MORF4L2,
MRPL18, MRPL51, MRPS6, MSH6, MT1X, MYCN, NASP, NDUFA12, NDUFB3, NDUFS5, NHP2, NME1, NME1-NME2, NOL7, NPM3, NSA2, NSMCE4A, NT5C, NUCKS1, NUCLEOLIN, NUP62, PABPC1, PABPC4, PAFAH1B3, PARK7,
PARP1, PCBP1, PDHB, PGAM1, PGM1, PGRMC1, PHF5A, POLR2G, POU5F1, PPA1, PPIAL4A, PPP1CC, PRDX1, PRDX3, PRICKLE4, PRMT1, PSMA4, PSMA5, PSMA6, PSMB1, PSMB2, PSMB6, PSMC1, PTBP1, PTTG1,
PTTG3P, PUF60, RAN, RASL11B, RBMX, RCC2, RFC4, RPA3, RPL10A, RPL12, RPL13A, RPL13AP20, RPL13AP3, RPL13AP5, RPL13AP6, RPL17, RPL18, RPL19, RPL21, RPL23, RPL24, RPL26, RPL27, RPL27A, RPL3,
RPL30, RPL31, RPL35A, RPL36AL, RPL4, RPL5, RPL6, RPL7A, RPL9, RPLP0, RPS15, RPS17, RPS2, RPS20, RPS24, RPS25, RPS26P11, RPS27A, RPS3, RPS4X, RPS4Y1, RPS5, RPS6, RPS8, RPS9,
RPSA, RRM1, SAE1, SCD, SEPHS1, SET, SF3A3, SF3B6, SFRP2, SLC25A3, SLC25A39, SLC25A5, SLC33A2, SLIRP, SNAR-A1, SNRPA1, SNRPB, SNRPD2, SNRPF, SNRPG, SNRPN, SNURF, SOD1, SOX2, SQLE,
SRRT, SRSF1, SRSF2, SRSF6, SSBP1, SUMO2, TALDO1, TEAD2, TFRC, THOC7, TMA7, TMEM256, TMEM97, TMSB15A, TOMM40, TOMM6, TOMM7, TOP2A, TOP2B, TPI1, TPX2, TRMT112, TRMT5, TUBA1A, TUBA1B,
TUBA1C, TUBB, TUBB2B, TXN, UBB, UCA1, UQCRFS1, UQCRH, UQCRQ, XRCC5, XRCC6, ZSCAN10

Study: GSE42430
